Organism: Homo sapiens
Source: Enrichr library LINCS L1000 Chem Pert
Set type: genes differentially expressed after treatment with a drug or compound
Resource: https://clue.io/

Up-regulated or higher (53):
AKR1C1, NPBWR2, ASAP2, GADD45B, ARIH1, DICER1, OXA1L, SMC1A, NR2F6, CLDN7, AK2, CYP2A7, ADK, TBC1D1, FRMPD1, ITGB3, EPS15, IGHM, GPAA1, ST3GAL6, PNLIPRP2, SLC5A6, AMIGO2, PMPCA, RFC2,
EPS8, PTK2B, MTERF3, RARB, SYNGR3, KIRREL1, CLDN15, CLN5, B9D2, NPM1, BIRC2, EPOR, ATP8A1, HSPH1, G6PC2, SLC14A2, TBC1D31, APC2, C1orf35, EDDM3B, DYRK1B, MELK, SOX4, ADRA1A, ADSS2,
SLC2A6, IL16, PRB1

Down-regulated or lower (26):
SCP2, JPT2, SMYD3, PDE4DIP, FNDC3A, CD8B, ZNF79, ECEL1, DNAJB4, ZNHIT6, NRP1, CDK10, DDB2, CEP57, CACYBP, MTHFD2, HSPA13, ATP8B2, GPRASP3, ZNHIT3, CD33, ZNHIT2, ITCH, STX4, ZNF783,
CCDC25

Set: CPC006 HEPG2 6H-BRD-A24054354-10.0
